Gene set: CPC013 SKB 24H-BRD-K65342895-10.0
Species: Homo sapiens
Database: Enrichr library LINCS L1000 Chem Pert
Set type: genes differentially expressed after treatment with a drug or compound
Resource: https://clue.io/

Up-regulated or higher (59):
- ACOX1 (acyl-CoA oxidase 1)
- AGA (aspartylglucosaminidase)
- AIRIM (AFG2 interacting ribosome maturation factor)
- ALDH1L1 (aldehyde dehydrogenase 1 family member L1)
- AP2B1 (adaptor related protein complex 2 subunit beta 1)
- APOE (apolipoprotein E)
- APOOL (apolipoprotein O like)
- ARHGEF3 (Rho guanine nucleotide exchange factor 3)
- ARID4B (AT-rich interaction domain 4B)
- ARIH1 (ariadne RBR E3 ubiquitin protein ligase 1)
- ASB6 (ankyrin repeat and SOCS box containing 6)
- ASF1B (anti-silencing function 1B histone chaperone)
- ATXN2L (ataxin 2 like)
- AVIL (advillin)
- B3GALT1 (beta-1,3-galactosyltransferase 1)
- BABAM2 (BRISC and BRCA1 A complex member 2)
- BCAN (brevican)
- BICD2 (BICD cargo adaptor 2)
- CAD (carbamoyl-phosphate synthetase 2, aspartate transcarbamylase, and dihydroorotase)
- CDC14A (cell division cycle 14A)
- CDC5L (cell division cycle 5 like)
- CDK13 (cyclin dependent kinase 13)
- CNNM3 (cyclin and CBS domain divalent metal cation transport mediator 3)
- COMT (catechol-O-methyltransferase)
- CRB1 (crumbs cell polarity complex component 1)
- DDR1 (discoidin domain receptor tyrosine kinase 1)
- DDX19A (DEAD-box helicase 19A)
- DGCR8 (DGCR8 microprocessor complex subunit)
- DNASE1L2 (deoxyribonuclease 1 like 2)
- DPT (dermatopontin)
- DUSP7 (dual specificity phosphatase 7)
- DYRK2 (dual specificity tyrosine phosphorylation regulated kinase 2)
- EHD1 (EH domain containing 1)
- EIF1AX (eukaryotic translation initiation factor 1A X-linked)
- EPRS1 (glutamyl-prolyl-tRNA synthetase 1)
- FGFR2 (fibroblast growth factor receptor 2)
- GALNT3 (polypeptide N-acetylgalactosaminyltransferase 3)
- GART (phosphoribosylglycinamide formyltransferase, phosphoribosylglycinamide synthetase, phosphoribosylaminoimidazole synthetase)
- GGT1 (gamma-glutamyltransferase 1)
- GOLGA3 (golgin A3)
- GP9 (glycoprotein IX platelet)
- GTPBP8 (GTP binding protein 8)
- HDGFL3 (HDGF like 3)
- HLF (HLF transcription factor, PAR bZIP family member)
- HRAS (HRas proto-oncogene, GTPase)
- HSPH1 (heat shock protein family H (Hsp110) member 1)
- LDB3 (LIM domain binding 3)
- MELK (maternal embryonic leucine zipper kinase)
- PTK2B (protein tyrosine kinase 2 beta)
- PTPRF (protein tyrosine phosphatase receptor type F)
- QPCTL (glutaminyl-peptide cyclotransferase like)
- RAB11FIP2 (RAB11 family interacting protein 2)
- STAMBP (STAM binding protein)
- TIMP3 (TIMP metallopeptidase inhibitor 3)
- TMEM267 (transmembrane protein 267)
- TMEM50A (transmembrane protein 50A)
- VPS35L (VPS35 endosomal protein sorting factor like)
- ZNF814 (zinc finger protein 814)
- ZNF816 (zinc finger protein 816)

Down-regulated or lower (9):
TMEM109, PPP1R7, PLEKHH3, CLN5, KAT8, AK2, ABCG1, CCDC86, NRIP3
